Set: MAP3K1 OE HUMAN GSE3542 SAMPLE 192
Species: Homo sapiens
Database: KEA3, kinase perturbations GEO library
Content: genes that change after a single kinase is perturbed (GEO study)

Genes (304):
ABAT, ABCA12, ACKR3, ACTR6, ADAR, ADIPOR2, AGL, AIRIM, AK4, AMIGO2, ANXA9, AOPEP, APBB2, ARHGAP29, ARL6IP5, ARMCX1, ARMCX3, ARMCX5, ARMCX6, ASCL1, ASS1, ATF1, ATF3, ATP5F1A, ATP5IF1,
ATP8B1, AUTS2, BBX, BCAS2, BCL2, BLNK, BMERB1, BMI1, BST2, BUB1B, C2CD5, CA12, CALB2, CALCR, CAP2, CASP8, CBR4, CCN5, CD59, CDV3, CELSR2, CEMIP2, CETN3, CHN1, COL9A3,
COMMD8, CRYBG1, CSRP1, CSTA, CSTF1, CTNNB1, CYP26B1, DCAF6, DDX60, DEGS1, DENND1B, DENND2D, DHX40, DLEU2, DYNLT3, EFEMP1, EGR3, EIF2AK2, EIF2S3, ELAPOR1, ELOVL2, ELOVL6, EOGT, EPM2AIP1, ERI2,
EVL, FABP5, FAM216A, FASTKD1, FCMR, FHL2, FKTN, FTO, GDAP1, GFRA1, GHR, GNL2, GOLPH3L, GPC5, GPER1, GREB1, GSTM3, GTF2E1, H1-2, H2AC11, H2AC18, H2AC25, H2AC6, H2AC8, H2BC10,
H2BC12, H2BC12L, H2BC21, H2BC5, H2BC6, H2BC7, H2BC8, H2BC9, H3C10, H4C11, HERC2P9, HERC6, HIRA, HLA-DRB5, HLTF, HMGN4, HNRNPH2, HSPA13, HSPA4L, HSPB8, IARS1, ID2, IFI27, IFI30, IFI35,
IFI44, IFI44L, IFI6, IFIH1, IFIT1, IFIT3, IFIT5, IFITM1, IFITM3, IFT57, IGSF3, INPP4B, INPP5F, INSIG2, IRF7, IRF9, ISG15, ITGB3BP, ITPRID2, JAK2, JMJD1C, KCNK15, KCTD3, KIF5C, LDOC1,
LIN7C, LINC00623, LPGAT1, LRIG1, LSM7, LTN1, MAFB, MANEA, MARF1, MGP, MINPP1, MOCOS, MOCS2, MPDZ, MSMB, MSRB2, MT1X, MT2A, MTCL1, MTIF2, MYB, MYBL1, MYC, MYLK, NARS1,
NBN, NDUFAF1, NHERF1, NMRK1, NOL8, NPY1R, NRAS, NREP, NRIP1, NUAK2, NUPR1, OAS1, OAS2, OAS3, OASL, OXSM, PARP12, PCMTD2, PCP4, PDCD4, PDZK1, PGM1, PGR, PLBD1, PLSCR1,
PMS1, POLI, PON2, PRELID3B, PRKAR2B, PRMT3, PRPF38B, PSME2, PSMG1, PSPH, PTBP2, PTER, QPRT, RAP1A, RAP2C, RASGRP1, RBBP8, RBM15, RCBTB1, REPIN1, RHOBTB3, RIGI, RMC1, RMND1, RNF43,
RNFT1, RPL15, RPRD1A, RPS25, RRN3, RSBN1, SACS, SAMD9, SAMHD1, SERPINA3, SETMAR, SGCG, SGK3, SH3BGRL, SHTN1, SIAH2, SIDT1, SIKE1, SKIC3, SLC16A6, SLC25A24, SLC26A2, SLC35A5, SLC39A6, SLC6A14,
SLC7A2, SMAD7, SMPDL3A, SNX10, SOX3, SP110, SP3, SPANXB1, SSB, STAT1, STC1, STC2, STK26, STXBP3, SYCP2, TAF2, TAP1, TBC1D9, TCN1, TDRD7, TENM3, THAP9-AS1, THBS1, TIA1, TM4SF1,
TMEM164, TMSB10, TOP2B, TPD52L1, TRIM33, UBA3, UBA5, UBE2E1, UBE2L6, UBL3, UBP1, UQCR11, USP16, USP18, UTP14A, VANGL1, VPS4B, WIPF1, XK, XPOT, ZBTB10, ZBTB11, ZNF107, ZNF140, ZNF146,
ZNF239, ZNF652, ZNF84, ZNF91
